Praziquantel-1200 mg/kg in CMC-Rat-Liver-3d
Rattus norvegicus, Enrichr library DrugMatrix

Set type: genes differentially expressed in rat or human cells and tissues after a compound
Resource: https://ntp.niehs.nih.gov/drugmatrix/

Up-regulated or higher (301):
Abcc2, Abcc3, Acaa1b, Acaa2, Acadvl, Acox1, Acsl3, Adi1, Ak3, Akr1a1, Akr1d1, Akr7a3, Anp32e, Aox1, Ap2m1, Apoa1, Apoa2, Tat, Atf3, Atosa, Atp5f1d, Atp5mc2, Atp5pb, Atp5po, Atp6ap2,
Atp6v1c1, Babam2, Bag3, Bkgd, Bola3, Bsg, Btf3, Btg2, Bzw1, C17h6orf62-ps1, C18h18orf32, Cacybp, Calm2, Canx, Cavin3, Cbr4, Cd14, Cd302, Cd63, Cdc42, Cdh17, Cebpa, Ces1c, CES5, Cidea,
Cisd1, Cldn3, Clpx, Clu, Cmc1, Cmpk1, Cnot8, Cops9, Copz2, Cox19, Creg1, Crem, Csad, Ctsc, Ctsd, Cxcl9, Cyb5a, Cycs, Cyp1a1, Cyp2c22, Cyp2c6, Cyp3a18, Cyp3a23-3a1, Dctpp1, Ddc,
Decr1, Degs1, Dhrs1, Dlat, Dnajc15, Dpp4, Dram2, Dstn, Dynll2, Ebpl, Echs1, Eci3, Eif2s1, Eif2s2, Emc10, Emc3, Enc1, Epcam, Ephx1, Etf1, Ethe1, Fabp2, Fkbp11, Fkbp1a, Fzd5,
G3bp2, Gadd45a, Gamt, Gck, Gclc, Gclm, Gda, Gdi2, Gpx2, Grpel1, Gsr, Gsta2, Gstm1, Gsta3, Gstp1, Gstt3, Haao, Herpud1, Hikeshi, Hmgcr, Hmgn3, Hmox1, Hoga1, Hprt1, Hsd17b2, Hspb8,
Hspe1, Ifrd1, Il1rap, Insig2, Isyna1, Ivns1abp, Klf6, Lactb2, Ldhd, LOC302085, Lrpprc, Lurap1l, Mal2, Manba, Mbl1, Micos10, Mif, Mrpl14, Mrpl17, Mrpl28, Mrps12, Mrps18b, Mrps23, Mrps24, Mrps7,
Mtch2, Myh9, Naxd, Ncln, Ndel1, Ndufa5, Ndufb11, Ndufb8, Nedd4l, Nedd8, Nherf1, Nit1, Nme3, Npm1, Nqo1, Nr1h4, Nubp1, Orm1, Osbpl9, P4hb, Pawr, Pbld1, Pck1, Pdia3, Pfdn1,
Pgam1, Pgcka1, Pgk1, Pgrmc1, Plin3, Pmvk, Pnpla2, Pold4, Ppa1, Ppp2r1b, Prdx1, Prdx2, Prps1, Psat1, Psma1, Psma2, Psma4, Psma5, Psma6, Psmb2, Psmb3, Psmb7, Psmc1, Psmc2, Psmc4,
Psmc5, Psmd11, Psmd2, Psmd3, Psmd6, Psme1, Psmg1, Ptgr1, Pttg1ip, Rab11a, Rab5if, Rack1, Rbpms2, Reep6, Retreg1, Rex1bd, Rexo2, RGD1564906, Rheb, Rnf10, Rnf139, Rpl10, Rpl10a, Rpl12, Rps10,
Rps11, Rps19, Rps6, Rpsa, S100a16, Sar1b, Sccpdh, Sdf2l1, Sec11a, Sec11c, Sec22b, Selenbp1, Selenof, Serpina10, Slc22a1, Slc22a18, Slc25a10, Slc25a20, Slc25a3, Slc27a2, Slc2a2, Slc38a2, Slc39a4, Slc3a2, Slc48a1,
Slco1a1, Smad5, Snx3, Sod1, Sod2, Spc24, Srsf5, Stradb, Suclg1, Sult1b1, Taldo1, Tbce, Tcea3, Tcp1, Tent2, Tfrc, Thnsl2, Timcc, Timm13, Timm23, Tmed2, Tmed9, Tmem126a, Tmem14c, Tmem205,
Tmem97, Tmt1a, Tpm4, Tprg1l, Trappc6a, Tubb4b, Txn1, Ube2b, Ube2l6, Ubqln1, Ugdh, UGT1A6, Ugt2b15, Urah, Use1, Usp14, Usp5, Vdac2, Vmp1, Vps29, Wbp2, Wdr45, Yipf1, Zfp354a, Zwint

Down-regulated or lower (299):
Aadac, Aadat, Abat, Abca8a, Abcc6, Acadl, Acadm, Acat1, Acly, Acox2, Acp2, Acss2, Adh1c, Adhfe1, Adora3, Ahcy, Akr1c14, Akt1, Akt2, Alad, Alb, Aldh3a2, Aldh6a1, Amacr, Amfr,
Ang, Ankrd13c, Apcs, Apoc1, Apoe, Arl6ip5, As3mt, Asgr1, Asgr2, Atp5f1a, Atp5f1c, Atp5mc3, Atp5mf, Avpr1a, Azgp1, Baat, C1qa, C1qb, C1qc, C1s, C2, C3, C9, Ca3, Capn15,
Carhsp1, Cbs, Ccl6, Cd74, Cdc50a, Cdh1, Cdo1, Cela1, Cfi, Cideb, Cmbl, Comt, Cops2, Cox7b, Cp, Cpb2, Crot, Crym, Csrp1, Cth, Cxcl12, Cxxc5, Cyp1a2, Cyp2a2, Cyp2c11,
Cyp2e1, Cyp4f6, Cyp51, Cyp7a1, Dapk1, Depp1, Dgat2, Dmgdh, Dnase1l3, Dpyd, Dpys, Ebp, Echdc1, Ehhadh, Enpep, Enpp3, Ephx2, Etfb, F10, Fabp1, Fads1, Fads2, Fahd2a, Fasn, Fbp1,
Fbxo9, Fcgrt, Fcna, Fetub, Fgb, Fmo1, Fmo5, Fth1, G0s2, G6pc1, Gbe1, Gc, Gchfr, Gckr, Gjb1, Glod5, Gls2, Glul, Gne, Gnmt, Grhpr, H1f0, Hacl1, Hadh, Hao2,
Hibadh, Hmga2, Hnrnpk, Hp, Hrg, Hsd17b10, Hsd17b6, HSD3B, Hspa5, Hspa8, Htra1, Ibsp, Icam1, Id2, Igfbp3, Il33, Inhbe, Ip6k1, Isca2, Itih3, Itih4, Kank1, Kdelr2, Khk, Pnp,
Klkb1, Kmo, Kynu, Lamp2, Lamtor2, Lcat, Ldha, Ldhal1, Lipc, LOC120101643, LOC685548, Lrp1, Luc7l2, Lypla1, Man1a1, Manf, Map2k5, Mat1a, Mcee, Mgat3, Mgat4b, Mgst1, Mogs, Mpc1, Mpnd,
Mrpl41, Mtarc1, Mtarc2, Mvd, Mxd4, Napa, Ndufa3, Ndufb5, Ndufb7, Ndufv2, Nfe2l2, Nfib, Nit2, Nlgn2, Npc2, Nptxr, Nrep, Nsdhl, Oaf, Os9, Osgin1, Otc, Pacc1, Pah, Park7,
Pccb, Pdia5, Pecr, Pemt, Pfkfb1, Pgrmc2, Pigr, Pkdcc, Plbd1, Plg, Plpp3, Pc, Pon1, Pon2, Popdc2, Ppdpf, Ppp1r3c, Prdx4, Prkd3, Proc, Prodh1, Prodh2, Prph, Psmb10, Pts,
Pxmp2, Rarres2, Rbp1, Rdh7, Reln, Retsat, RGD1565157, Rida, Rnase4, Rnaset2, Rpl23, Rpl29, Rpl32, Rpl35a, Rpl39, Rpl6, Rps17, Rps20, Rps3a, Rps8, Scp2, Sdc2, Sdhb, Selenop, Sephs2,
Serpina11, Serpina3c, Serpina3m, Serpina3n, Serpind1, Serping1, Slc10a1, Slc19a2, Slc34a2, Slc38a3, Slco2b1, Slpi, Smim14, Smpd1, Snw1, Son, Sparc, Spp2, Srd5a1, St3gal6, Stac3, Stard10, Stat2, Sult1a1, SULT1C1,
Sult1e1, Sult2a1, Sypl1, Tacr1, Tars1, Tgoln2, Tm9sf2, Tmem150a, Tmem176a, Tpt1, Tsc22d1, Tst, Ttn, Tyrobp, Ugp2, Uqcrh, Urod, Vegfa, Vkorc1, Vtn, Wbp1l, Ybx1, Zfhx4, Zfp36l1
